Dinaciclib_HepG2/C3A
Homo sapiens, Harmonizome dataset Tahoe Therapeutics Tahoe 100M Perturbation Atlas

Dinaciclib perturbation in HepG2/C3A cell line (Tahoe Therapeutics)

Set type: drug perturbation
Association: gene-drug perturbation associations by differential expression of gene following drug perturbation
Measurement: gene expression by RNA-seq

Increased expression (100):
- APOB (apolipoprotein B)
- C3 (complement C3)
- TF (transferrin)
- CDC7 (cell division cycle 7)
- PEG10 (paternally expressed 10)
- FBF1 (Fas binding factor 1)
- IGFBP1 (insulin like growth factor binding protein 1)
- HSPD1 (heat shock protein family D (Hsp60) member 1)
- FN1 (fibronectin 1)
- EEF2 (eukaryotic translation elongation factor 2)
- HSP90AB1 (heat shock protein 90 alpha family class B member 1)
- IGF2 (insulin like growth factor 2)
- APOH (apolipoprotein H)
- LYZ (lysozyme)
- TRIM26 (tripartite motif containing 26)
- ITIH2 (inter-alpha-trypsin inhibitor heavy chain 2)
- SELENOP (selenoprotein P)
- CAMK2N1 (calcium/calmodulin dependent protein kinase II inhibitor 1)
- AMBP (alpha-1-microglobulin/bikunin precursor)
- HSP90AA1 (heat shock protein 90 alpha family class A member 1)
- POTEF (POTE ankyrin domain family member F)
- MATN3 (matrilin 3)
- HNRNPA1 (heterogeneous nuclear ribonucleoprotein A1)
- PCBP2 (poly(rC) binding protein 2)
- APLP2 (amyloid beta precursor like protein 2)
- PABPC1 (poly(A) binding protein cytoplasmic 1)
- RPL3 (ribosomal protein L3)
- KRT18 (keratin 18)
- CPE (carboxypeptidase E)
- SERPINA1 (serpin family A member 1)
- RPL11 (ribosomal protein L11)
- HNRNPA2B1 (heterogeneous nuclear ribonucleoprotein A2/B1)
- SET (SET nuclear proto-oncogene)
- TCEA2 (transcription elongation factor A2)
- ATP1A4 (ATPase Na+/K+ transporting subunit alpha 4)
- APOA1 (apolipoprotein A1)
- MYH9 (myosin heavy chain 9)
- CALM2 (calmodulin 2)
- COL27A1 (collagen type XXVII alpha 1 chain)
- SCN9A (sodium voltage-gated channel alpha subunit 9)
- SFPQ (splicing factor proline and glutamine rich)
- TPM3 (tropomyosin 3)
- LAMB1 (laminin subunit beta 1)
- DHFR (dihydrofolate reductase)
- APOE (apolipoprotein E)
- DNAJC5 (DnaJ heat shock protein family (Hsp40) member C5)
- FABP1 (fatty acid binding protein 1)
- CALR (calreticulin)
- KRT8 (keratin 8)
- SMARCA1 (SNF2 related chromatin remodeling ATPase 1)
- FGA (fibrinogen alpha chain)
- HSPH1 (heat shock protein family H (Hsp110) member 1)
- RPS4X (ribosomal protein S4 X-linked)
- HNRNPD (heterogeneous nuclear ribonucleoprotein D)
- CBX3 (chromobox 3)
- SEPTIN9 (septin 9)
- NUCKS1 (nuclear casein kinase and cyclin dependent kinase substrate 1)
- MTHFD2 (methylenetetrahydrofolate dehydrogenase (NADP+ dependent) 2, methenyltetrahydrofolate cyclohydrolase)
- EPCAM (epithelial cell adhesion molecule)
- GHITM (growth hormone inducible transmembrane protein)
- DEK (DEK proto-oncogene)
- SERPINA3 (serpin family A member 3)
- CCND1 (cyclin D1)
- DCDC2 (doublecortin domain containing 2)
- EEF1A1 (eukaryotic translation elongation factor 1 alpha 1)
- KIF1C (kinesin family member 1C)
- CDK6 (cyclin dependent kinase 6)
- GSN (gelsolin)
- EIF4B (eukaryotic translation initiation factor 4B)
- QPRT (quinolinate phosphoribosyltransferase)
- YWHAB (tyrosine 3-monooxygenase/tryptophan 5-monooxygenase activation protein beta)
- ADAM9 (ADAM metallopeptidase domain 9)
- KPNB1 (karyopherin subunit beta 1)
- CLU (clusterin)
- FRMD5 (FERM domain containing 5)
- PTMS (parathymosin)
- PSMA7 (proteasome 20S subunit alpha 7)
- RAD23B (RAD23 nucleotide excision repair protein B)
- APOA2 (apolipoprotein A2)
- EIF4G2 (eukaryotic translation initiation factor 4 gamma 2)
- HSPG2 (heparan sulfate proteoglycan 2)
- CYB5R3 (cytochrome b5 reductase 3)
- BPIFB2 (BPI fold containing family B member 2)
- IFI27 (interferon alpha inducible protein 27)
- XRCC6 (X-ray repair cross complementing 6)
- KIF5B (kinesin family member 5B)
- NOLC1 (nucleolar and coiled-body phosphoprotein 1)
- ATP5F1A (ATP synthase F1 subunit alpha)
- CCT3 (chaperonin containing TCP1 subunit 3)
- NQO1 (NAD(P)H quinone dehydrogenase 1)
- FGG (fibrinogen gamma chain)
- AHSG (alpha 2-HS glycoprotein)
- SLC16A13 (solute carrier family 16 member 13)
- IQGAP2 (IQ motif containing GTPase activating protein 2)
- CCT5 (chaperonin containing TCP1 subunit 5)
- ZC3H3 (zinc finger CCCH-type containing 3)
- STMN1 (stathmin 1)
- HNRNPM (heterogeneous nuclear ribonucleoprotein M)
- PCM1 (pericentriolar material 1)
- SERPINF1 (serpin family F member 1)

Decreased expression (100):
- ERRFI1 (ERBB receptor feedback inhibitor 1)
- FNDC3B (fibronectin type III domain containing 3B)
- PLCB1 (phospholipase C beta 1)
- ELL2 (elongation factor for RNA polymerase II 2)
- PLOD2 (procollagen-lysine,2-oxoglutarate 5-dioxygenase 2)
- ITGA2 (integrin subunit alpha 2)
- SERPINE1 (serpin family E member 1)
- GBE1 (1,4-alpha-glucan branching enzyme 1)
- SAMD4A (sterile alpha motif domain containing 4A)
- HSPA5 (heat shock protein family A (Hsp70) member 5)
- MDM2 (MDM2 proto-oncogene)
- SLC38A2 (solute carrier family 38 member 2)
- HSP90B1 (heat shock protein 90 beta family member 1)
- ATXN1 (ataxin 1)
- EXT1 (exostosin glycosyltransferase 1)
- ROBO1 (roundabout guidance receptor 1)
- GAPDH (glyceraldehyde-3-phosphate dehydrogenase)
- SPTBN1 (spectrin beta, non-erythrocytic 1)
- SDC4 (syndecan 4)
- CCL20 (C-C motif chemokine ligand 20)
- BHLHE40 (basic helix-loop-helix family member e40)
- DSCAM (DS cell adhesion molecule)
- ENO1 (enolase 1)
- RERE (arginine-glutamic acid dipeptide repeats)
- LRMDA (leucine rich melanocyte differentiation associated)
- DDIT4 (DNA damage inducible transcript 4)
- RALGAPA2 (Ral GTPase activating protein catalytic subunit alpha 2)
- ZFAND3 (zinc finger AN1-type containing 3)
- ACSL4 (acyl-CoA synthetase long chain family member 4)
- ASPH (aspartate beta-hydroxylase)
- TM4SF1 (transmembrane 4 L six family member 1)
- PHF3 (PHD finger protein 3)
- PTTG1IP (PTTG1 interacting protein)
- KDM3A (lysine demethylase 3A)
- TNFAIP3 (TNF alpha induced protein 3)
- AKAP12 (A-kinase anchoring protein 12)
- SVIL (supervillin)
- JMJD1C (jumonji domain containing 1C)
- ATP1B1 (ATPase Na+/K+ transporting subunit beta 1)
- AFDN (afadin, adherens junction formation factor)
- PDLIM5 (PDZ and LIM domain 5)
- PLIN2 (perilipin 2)
- AGAP1 (ArfGAP with GTPase domain, ankyrin repeat and PH domain 1)
- FAM107B (family with sequence similarity 107 member B)
- SOD2 (superoxide dismutase 2)
- HIVEP2 (HIVEP zinc finger 2)
- MBNL2 (muscleblind like splicing regulator 2)
- TRIO (trio Rho guanine nucleotide exchange factor)
- MT2A (metallothionein 2A)
- PEG3 (paternally expressed 3)
- DTNA (dystrobrevin alpha)
- NIPBL (NIPBL cohesin loading factor)
- STK17A (serine/threonine kinase 17a)
- MCL1 (MCL1 apoptosis regulator, BCL2 family member)
- RPL37A (ribosomal protein L37a)
- RAB1A (RAB1A, member RAS oncogene family)
- NEDD9 (neural precursor cell expressed, developmentally down-regulated 9)
- MAGI2 (membrane associated guanylate kinase, WW and PDZ domain containing 2)
- PTPRM (protein tyrosine phosphatase receptor type M)
- GMDS (GDP-mannose 4,6-dehydratase)
- GPC6 (glypican 6)
- BIRC6 (baculoviral IAP repeat containing 6)
- ZEB1 (zinc finger E-box binding homeobox 1)
- CAMTA1 (calmodulin binding transcription activator 1)
- KLF6 (KLF transcription factor 6)
- NEDD4L (NEDD4 like E3 ubiquitin protein ligase)
- IRF2BP2 (interferon regulatory factor 2 binding protein 2)
- KIF21A (kinesin family member 21A)
- ERO1A (endoplasmic reticulum oxidoreductase 1 alpha)
- MKLN1 (muskelin 1)
- INTS6 (integrator complex subunit 6)
- ZNF292 (zinc finger protein 292)
- SPAG9 (sperm associated antigen 9)
- ZMYND8 (zinc finger MYND-type containing 8)
- EPS8 (EGFR pathway substrate 8, signaling adaptor)
- ABTB2 (ankyrin repeat and BTB domain containing 2)
- IER3 (immediate early response 3)
- ASCC3 (activating signal cointegrator 1 complex subunit 3)
- ARFGEF3 (ARFGEF family member 3)
- PNRC1 (proline rich nuclear receptor coactivator 1)
- LDHA (lactate dehydrogenase A)
- P4HA1 (prolyl 4-hydroxylase subunit alpha 1)
- TAS2R14 (taste 2 receptor member 14)
- EPAS1 (endothelial PAS domain protein 1)
- DENND4A (DENN domain containing 4A)
- VPS54 (VPS54 subunit of GARP complex)
- RYBP (RING1 and YY1 binding protein)
- MAN1A1 (mannosidase alpha class 1A member 1)
- SLC41A2 (solute carrier family 41 member 2)
- H1-0 (H1.0 linker histone)
- SESTD1 (SEC14 and spectrin domain containing 1)
- UBC (ubiquitin C)
- NPAS2 (neuronal PAS domain protein 2)
- NFAT5 (nuclear factor of activated T cells 5)
- KIAA1217 (KIAA1217)
- IGF2BP2 (insulin like growth factor 2 mRNA binding protein 2)
- TBC1D8 (TBC1 domain family member 8)
- SMAD3 (SMAD family member 3)
- JAK1 (Janus kinase 1)
- DOCK4 (dedicator of cytokinesis 4)
